# HYOU1

Organism: Homo sapiens
Source: CM4AI KOLF21J CRISPRi Gene Perturbation Atlas, Harmonizome

Up-regulated genes (209):
ADGRG3, AKNAD1, ALOX12, AMER3, ANKRD60, APLNR, AQP3, ARGFX, ARHGEF33, ARHGEF37, ATP6V0A4, ATP8B4, AVP, B4GALNT1, BCAS1, C20orf144, C3, CACNB4, CCDC157, CCDC87, CCNI2, CCR10, CD36, CEBPD, CELF3,
CFAP100, CFAP44, CHRNB2, CIART, CIMAP1D, CIROZ, CLDN5, CLEC4C, CMTM2, CNR2, COL15A1, CPNE5, CRTAC1, CRYBA4, CRYGB, CST1, CTXND1, CXCL14, CYP2J2, DAO, DCAF12L1, DCST1, DEFB131B, DIO1, DNAAF8,
DNAI2, DNAJC28, DQX1, EHD2, EMILIN3, ENKUR, EPX, ERAP2, ERICH6, ESRP2, FAM107A, FAM163A, FANCL, FGF9, FRMD1, FXYD3, GABRG1, GAGE10, GATA3, GCSAML, GHDC, GIP, GJA4, GLIPR1L2, GNMT,
GPHA2, GPRC6A, GRAPL, GRIN1, GRK7, GTF2E2, HGD, HGF, HPR, HS1BP3, HTR2C, HTR4, HUS1B, IFIT2, IFT70A, IKZF2, ITIH6, JCHAIN, JPH2, KASH5, KCNS1, KCTD19, KIF9, KRT86, KRTAP5-11,
LCNL1, LIME1, LMOD3, LRRC43, LYL1, LYNX1, MBOAT7, MEIKIN, MEPE, MICAL2, MINDY1, MMRN2, MYBPC1, MYBPHL, MYO16, NBEAL1, NFKBIL1, NOS2, NPB, NPFFR1, NPIPA7, OXER1, P3H4, PAIP2B, PARN,
PCDHGA2, PCDHGA6, PDILT, PGP, PLAC8L1, PMP2, POM121L2, POTEJ, POU1F1, PP2D1, PRMT2, PRSS53, PSORS1C2, PTPRH, RAB27B, RASA4, RGL4, RHCG, RIBC2, RLN3, RNF17, RNF225, RNF227, RPA1, RRAS2,
RTN4IP1, S100A1, SDR16C5, SDSL, SFRP4, SGCG, SHISA8, SIGLEC11, SIGLEC15, SLC22A13, SLC22A9, SLC23A1, SLC25A34, SLC31A2, SLC5A9, SLC7A9, SLCO1B3, SLITRK4, SMKR1, SMPD3, SP140L, SPACDR, SPAG6, SPEF1, STAB1,
SVOP, TADA1, TAGAP, TBC1D28, TCEANC, TCF12, TCTA, TECRL, THRB, TIE1, TMEM100, TMEM31, TNFAIP3, TP53INP2, TSHZ1, TSPAN16, TSPAN19, TTLL13, TUBA3D, TUBA4B, TUT4, TYW3, UBE2QL1, UBQLN1, USP26,
VCX, YY2, ZC2HC1B, ZIK1, ZMYND10, ZNF660-ZNF197, ZNF705D, ZNF804B, ZNF843
